Silenced gene: PHF21B
Species: Homo sapiens
Database: CM4AI KOLF21J CRISPRi Gene Perturbation Atlas, Harmonizome

Up-regulated genes (238):
ACE2, ACTL6A, ACVR1B, ADAD1, ADGRF4, ADGRG2, ADM, AFMID, ALOX5AP, AMH, ANKRD13A, ANXA8, APOA2, APOD, ARHGAP40, ARHGEF15, ARR3, ASIC1, ASMTL, ATOH7, AVP, AWAT1, AXIN2, BCL6, BDKRB1,
BEND2, BIRC6, BTBD16, BTC, BTG4, C16orf78, C17orf75, C1QTNF9, C8orf74, C8orf89, CATSPERZ, CCDC154, CD59, CD6, CD69, CDH17, CENPL, CFAP45, CFAP65, CHRND, CHRNG, CIITA, CLDN2, CLIP2, CNOT2,
CNR2, COMP, COXFA4L2, CPO, CRH, CRTC1, CTXN3, CXorf58, CXorf65, CYP21A2, CYP2E1, DERPC, DGKQ, DLL4, DNAJB13, EDDM13, EFCC1, ENTPD3, EPN2, ERICH3, ESF1, FAM133B, FAM177B, FAM50B, FAM9B,
FBXW5, FER1L6, FGF21, FNDC1, FOXD4L5, FPR3, FRK, FRMD7, FXYD2, GAB3, GABRR1, GASK1B, GBA3, GBX2, GHSR, GJB5, GJB7, GOLGA6B, GOLGA8T, GP1BB, GPR12, GPR37L1, GPRC5D, GREM1, GRIN1,
GRIN3B, HBB, HBZ, HEXIM2, HKDC1, HLA-DQA2, HNF4A, HOXC5, HPS6, HPX, HSPA1B, HTRA2, IBSP, ICAM3, IFIT2, IFITM10, IL10RA, IL17B, IL17REL, IMPG2, IRF4, IRF5, KAZALD1, KLF1, KLF17,
KLK15, LINC02798, LIPK, LMOD2, LMX1A, LOC124900192, LOC124902436, LST1, LTB, LUZP4, MARVELD3, MAZ, MBOAT4, METTL21A, MICU3, MLN, MS4A15, MUC1, MYCBPAP, MYH6, MYO3A, NDST4, NHLH1, NKX2-5, NMUR1,
NOSIP, NPFF, NSD1, NUP160, ODF4, OOSP1, OR10A2, OR10H1, OR2A25, OR2AP1, OR2L2, OR4E2, OR8J1, P2RX6, PAX9, PCDHB7, PCDHGA3, PDE10A, PDGFRA, PLA2G12A, PLAAT2, PLOD1, POLR3E, POPDC2, PRSS54,
PTCH2, RAB35, RANBP3L, RASAL3, RBM12B, RGS8, RIC8A, RLBP1, RNASE12, RNF144B, ROM1, ROPN1L, RPS7, RPSA2, RSAD2, SASH3, SAYSD1, SBDS, SCARF1, SCD5, SCEL, SCGB3A1, SELL, SERTM2, SHISA2,
SLC22A10, SLC2A2, SLC6A5, SLC6A6, SMIM40, SPINT3, SSX3, STAT3, STOML3, STYXL2, SYNGR4, TAF1C, TAF7L, TEAD2, TEKTL1, TESPA1, TFEB, THOC3, THYN1, TMEM271, TMPRSS3, TPPP3, TSNAXIP1, TTLL13, TUBB8,
UBE2A, VANGL2, VSIG10L2, WFDC6, XCL2, XPNPEP1, ZNF132, ZNF2, ZNF229, ZNF280D, ZNF317, ZNF653, ZSCAN31
